EN2
Homo sapiens, Harmonizome dataset CM4AI KOLF21J CRISPRi Gene Perturbation Atlas

engrailed homeobox 2. Homeobox-containing genes are thought to have a role in controlling development. In Drosophila, the 'engrailed' (en) gene plays an important role during development in segmentation, where it is required for the formation of posterior compartments. Different mutations in the mouse homologs, En1 and En2, produced different developmental defects that frequently are lethal. The human engrailed homologs 1 and 2 encode homeodomain-containing proteins and have been implicated in the control of pattern formation during development of the central nervous system. [provided by RefSeq, Jul 2008] (NCBI Entrez Gene Database, 2020)

Set type: gene perturbation
Association: gene-gene perturbation associations by differential expression of gene A following perturbation of gene B
Measurement: gene expression by RNA-seq

Increased expression (275):
PKP1 ZNF48 XCL1 ADH1A GMCL2 ASPA PBOV1 PLXNB3 CPHXL2 GPR20 MYOM3 PLAAT2 SSMEM1 LYVE1 H2BC1 HES3 OR2B6 UNC13C CRISP2 IL5RA ADTRP DUSP10 GNGT2 NFIX IRAG2
PHF24 JAML PTGER3 CRYGA WDR97 ATOH7 CPLX3 ASGR2 VXN THSD1 HMX3 MPP4 ADCYAP1 SPAG8 HBM HBD MUC22 TNS4 MOGAT2 CRX CRIP1 TCP11 OC90 S100A1 TMEM121
COL15A1 C1GALT1C1L CIROP PFKFB1 ZNF662 GPR85 GATA2 OR2AT4 SLC22A25 CD79B ANXA13 GRAP USP48 SLC2A2 MAG FAM43A NXPE1 HCN2 GATA4 OSTN PLEK2 DDTL ARHGAP15 IL1R2 VPS54
GLIPR1L2 WNT9B TBX4 TBX3 HSPB6 PGC ITK SPI1 AGTR1 CARD18 SLC5A7 ZNF503 SCGN LTB4R2 AVPR1B IL22RA2 OTOS HCRTR1 ADRB2 GPR35 PNLIPRP1 VN1R2 PTPRC IL36G RS1
OR2A5 LOC390937 ACER1 FPR2 FAM153A NRN1 SBK3 FER1L6 UGT1A8 CFAP276 SMIM35 GRIN3B FBXO47 TTC16 LRRC15 HLA-DQA1 LOC107986837 SLC4A1 RHEX ARL13A CTXND1 TEX19 GSG1L2 BCO1 TAF7L
APOC2 APOC4 ALDH3B1 HSD17B2 EMP1 ODF4 ENTPD3 URAD MUC13 MUC17 ANKRD53 SCNN1D C7orf33 CLEC18B CLEC18A SFTA2 SLC17A3 OR52N2 GSDMC GSDMA PHACTR3 PHACTR1 SIDT1 CFI MGP
KCNA2 CIMIP2B HTR1B SYNPO2 VAV1 PRSS38 DLX6 LYZ CIMAP1B FAM240A RGS4 MOBP HLA-G DYNC1LI2 GRM2 ANXA8 ANXA1 XCR1 A1CF ALLC TMEM156 C10orf90 FBLN7 PPY CD8A
TMEM86A TAS2R43 IFITM10 ANXA2R DIPK1C ANKRD30B CD1C ASCL3 ASCL2 NLRP9 SCTR CDCP2 DNAH8 POTEI PSORS1C1 CFAP107 MRGPRE EDN3 TMEM225B CST9 UBQLNL KLHL1 KCNS1 C11orf96 CRYBB2
CPHXL SLC7A9 NPPA TP53AIP1 ADAM8 VAX2 AGR2 GARIN5B PRSS53 ERFE PHOSPHO1 SMYD1 ERMN IRAK1BP1 KCNH8 ATP8B4 MC1R PSTPIP1 PGM5 MYO3A SLC7A6OS ZNF318 NSRP1 DAAM2 GJA4
APOBEC3H ZNF100 FCHSD1 BDP1 KBTBD6 WDR64 LIX1 MBD2 FAM107A STKLD1 GOLGA6L4 GAREM1 CIMAP2 MOB1B CHSY3 EDNRB DIPK2A COL4A3 BTBD7 ACAD9 SLC4A4 PDP2 NIBAN2 LAS1L MAK
INO80 TP53TG5 ZDHHC15 DMGDH EEF2K LSMEM2 LOC124902694 NPRL3 MTERF1 SLC6A11 MTMR9 RARB LRRC69 SSTR2 GSTM3 LMO2 TMEM63A SEPTIN4 ING4 NIPSNAP3A ZDHHC3 EDA2R MATR3 CAV2 ZNF76

Decreased expression (132):
OVCH2, APOH, PGAM2, EBF2, SLA2, ADO, TCEA3, TRAF3IP3, UBAP1L, ACOT1, STAR, OR2A12, PKLR, ELMOD1, ETV7, AIPL1, LCN10, TDRD6, VAC14, RNF222, SHC2, SCN3B, POU3F2, PRAM1, PID1,
ZNF572, NHLH1, CSGALNACT1, BBOX1, ZNF524, SCFD1, CKMT1B, DND1, IGF1, CSDC2, ARL9, CNGB3, CFAP73, HSD17B8, GOLGA6L7, RIBC1, FBXO15, HNRNPK, MAIP1, DNAI7, PFDN2, TMEM150A, ACCS, SGMS2, PLSCR2,
CFAP57, CCDC22, CEP70, FOXO4, ZNF547, TMX4, ECE2, PPAN, ATP5PO, CDC27, ZNF7, SMUG1, SLC35D2, ROMO1, FDFT1, ZMYM1, SYT2, CLDN20, SMIM12, RAB1A, TSPAN6, CCDC137, ENY2, ZCWPW1, CYP2B6,
VAMP2, GADD45B, SLC49A3, MYL6, AP1M2, GCDH, VPS29, H3C14, SIRT3, ZNF473, RGS22, PALM, FOXL2, NACA, WSCD2, AQP11, RPS2, RPL29, PATJ, TBX6, YTHDF2, HOOK1, KDM6B, SLC3A1, TNC,
ANKRD65, NUDC, BST2, POLR3A, VPS52, MOAP1, SCUBE1, ABHD14B, UBQLN1, B3GALNT1, RAB11FIP4, YWHAG, IGFBPL1, OMD, GLIS2, PCTP, SRP9, F8A1, CSNK2B, WHR1, ZNF768, TST, RBM14, SEC22C, ADARB2,
NDUFA12, CEP131, CHURC1, HNRNPR, TMEM50B, FGD3, NSL1
